Organism: Homo sapiens
Source: CM4AI KOLF21J CRISPRi Gene Perturbation Atlas, Harmonizome

Up-regulated genes (213):
CARNS1, HNF1A, PURB, DLX2, ANKRD30A, VSIR, TNFRSF18, PHOSPHO1, SPHK1, FKBP1C, CAGE1, ADIRF, ORM2, PAGE4, DGAT2L6, TMEM176A, CASQ1, PRSS50, NHLRC1, OXCT2, CNTF, LBHD1, ARHGEF33, SUN3, TMPRSS11A,
CHAMP1, SLC17A7, SCNN1D, FGF6, SERPINA10, CHRM4, HSPB6, SPNS3, TAP2, ZNF843, CA4, MT3, TTC16, TMEM150B, CYSRT1, SPINK14, C1GALT1C1L, HBA1, ROM1, PCDH8, LAMB3, ANKRD55, FAM209A, POMC, SCGB1A1,
SPATA4, PEA15, KCNE1, ARX, SELENOO, GOLGA8T, ART1, ADGRG5, ASGR2, ADAT3, SMYD4, CFAP74, LMNTD1, MSMP, LRRC32, TCF21, DAO, CHIT1, OR1C1, SH3TC1, ATOH8, PPP1R27, HNF1B, ZNF331, CHRND,
UBE2U, PCDHGB3, GDF6, PTGS1, ESRP2, SIAH3, FOXN1, TXLNB, LTF, APOBEC2, VCX, SERTM2, GOLGA8N, FBN2, ANKRD53, ZNF841, C17orf113, C20orf204, COL17A1, UFC1, TDRD1, BEND4, ABHD2, RHAG, PDZD9,
ZBED6, DAPL1, FIS1, ULBP1, IL18R1, TIGIT, ANKRD63, HLF, LRRC38, ZNF329, PXDC1, ABCB5, ABCC11, HBZ, KLRF2, IL36R, ZIC4, CCDC195, B4GALT4, CLCNKB, SERPINB9, C8orf48, CLEC4D, OR6B1, PRSS57,
DCLK2, KISS1, MYEOV, PRSS21, TANK, ZAR1L, DYRK1A, FMO2, SIGLEC15, C12orf71, RBM33, DQX1, FOXJ1, CRYGB, CIMIP5, CASP4, FOXD1, GGN, WFDC13, GOLGA8H, BCAT2, DSG3, PCDHGA1, CSNK2A2IP, PPP1R3A,
CBLN3, TMC2, ABHD10, GSTT4, ALX1, PSMA8, CLCN1, PAX3, CSTL1, CRYGN, FMR1NB, PCDHA13, H2BC1, FAM181B, OPTC, LTK, ZMYND15, MFAP3L, CDH5, PTGS2, COPS4, FEM1B, OR56A3, SLC13A5, LYPD5,
ZCWPW1, BLTP2, P2RX7, KCNF1, NTRK1, EPCIP, MIX23, LRRC63, GNPTAB, OR52N5, SPINK13, ASIC4, PADI4, CX3CL1, LHFPL7, AKR1C2, FNDC7, GNG8, PTPRQ, MED23, GPR12, APOBEC3H, CCR6, LENG8, MORF4L2,
DYDC1, TIGD3, DEFB134, FAM228A, OR2B6, GNAT3, CCER1, IL19, NELL1, SLC52A1, ORM1, MMP10, C1orf146

Silenced gene: SLC5A2
